# S0-EE-XGEL_1uM

Organism: Homo sapiens
Source: Harmonizome dataset NIBR DRUG-seq U2OS MoA Box Gene Expression Profiles
Set type: drug perturbation
Association: gene-drug perturbation associations by differential expression of gene following drug perturbation
Measurement: gene expression by RNA-seq

Dose=1uM, L-Moses, KAT2B, KAT2A inhibitor targeting KAT2B (Novartis, 131698638)

Increased expression (17):
RPL28, TMEM258, HDAC5, CRYAB, MYL2, MRPL13, C12orf57, PHPT1, UBA52, RPL18A, C19orf33, TNNT1, SSR4, CISD3, PGP, RHOG, LSM7

Decreased expression (4):
RNPS1, PDSS1, NONO, HNRNPDL

Link: https://pubchem.ncbi.nlm.nih.gov/compound/131698638
